Organism: Homo sapiens
Source: Enrichr library LINCS L1000 Chem Pert
Set type: genes differentially expressed after treatment with a drug or compound
Resource: https://clue.io/

Up-regulated or higher (56):
MISP, DHX30, CASKIN2, ATP2B1, PROS1, NR2F6, ADRA1A, FRS2, CCL5, ALDH7A1, IFNGR1, ASPH, CENPS, BNC2, CEP97, DPM2, GOLGA1, BLK, APOE, JPT2, TALDO1, PMPCA, HNRNPH2, ARID5B, ASCL1,
BCLAF1, PNLIPRP2, UTP14A, SH3BP5, APC2, GLP2R, DNAH3, DHRS12, CARMIL1, ERG, HEMK1, BAZ2A, GRM1, ITGB3, ADH5, TBKBP1, IL16, ARL6IP1, CDC40, AMDHD2, BBS4, GYS1, EHMT1, ST3GAL6, DKK3,
CGREF1, NPRL3, GPR22, ASS1, KLF9, BLVRB

Down-regulated or lower (57):
ABI2, ALX4, AOX1, ATXN1, BCAM, C5, CALU, CBFA2T2, CDC20, CLCNKB, COG7, CUL9, DNAJC16, DRAP1, DTNA, ENDOU, ERBB3, ETF1, EZH2, GAPDH, GAPVD1, HAVCR1, HELZ, HIF3A, HLA-DQB1,
IFT81, KRIT1, LPCAT4, NOX4, NPR2, NRAS, PLP1, PLS3, PLXNB1, PPP1R14B, PSMA7, QKI, SLC29A1, SLC30A10, SLC38A6, SNAPC3, SOD2, SPAG7, SPINK2, SRC, SRGN, SYT1, TAOK2, TIMM9, TMCO1,
ZNF783, ZNF787, ZNF79, ZNHIT2, ZNHIT3, ZNHIT6, ZSCAN9

Set: CPC006 SW948 6H-bibr1532-80.0
